Perindopril (erbumine)_NCI-H1573
Homo sapiens, Harmonizome dataset Tahoe Therapeutics Tahoe 100M Perturbation Atlas

Perindopril (erbumine) perturbation in NCI-H1573 cell line (Tahoe Therapeutics)

Set type: drug perturbation
Association: gene-drug perturbation associations by differential expression of gene following drug perturbation
Measurement: gene expression by RNA-seq

Increased expression (100):
EGFR, ASPH, THSD4, PDE4D, FNDC3B, PTPRM, LDHA, CEACAM6, PDLIM5, HSP90AA1, IGFBP3, MYOF, IGFBP5, GPRC5A, CAV2, LRP1B, GBE1, AGAP1, SCEL, INTS6, SEMA3C, MACF1, TANC2, CAV1, DSPP,
HERC4, KRT7, ENO1, IMMP2L, FAM13A, GNPDA1, PKM, MSN, LPP, PM20D1, PDE8A, RNF213, PCBP2, HIVEP2, NR3C1, GRAMD1B, CPE, CUX1, PTK2, KCNMA1, ANKRD11, AKAP13, CCSER1, MYO1E, SLCO4A1,
SLK, MCU, RPS3, LIMCH1, SHANK2, HUWE1, GRB10, TMSB10, ARHGAP32, AKAP12, B2M, ZSWIM6, MBNL1, NTN4, CST3, FLNB, RAB27B, TRIO, POTEF, AHR, CEACAM5, PTEN, CMIP, TNS3, CTBP2,
ARHGAP26, GCLC, USP53, GPC6, VEGFA, TBC1D8, SFPQ, PSD3, HSP90B1, RAD51B, PRKCA, CSGALNACT1, MAP3K20, ARIH1, PABPC1, AP1S3, NAALADL2, RAPGEF2, MED13L, LGALS12, ATP2B1, STC2, TPM3, VCL, EFNA5

Decreased expression (100):
- ERO1A (endoplasmic reticulum oxidoreductase 1 alpha)
- TXNRD1 (thioredoxin reductase 1)
- PTGS2 (prostaglandin-endoperoxide synthase 2)
- AGO2 (argonaute RISC catalytic component 2)
- TPT1 (tumor protein, translationally-controlled 1)
- NAMPT (nicotinamide phosphoribosyltransferase)
- GAPDH (glyceraldehyde-3-phosphate dehydrogenase)
- LOC112694756 (uncharaterized LOC112694756)
- OSMR (oncostatin M receptor)
- LAMA4 (laminin subunit alpha 4)
- HSPA5 (heat shock protein family A (Hsp70) member 5)
- LAMC2 (laminin subunit gamma 2)
- NDRG1 (N-myc downstream regulated 1)
- SEMA4B (semaphorin 4B)
- BLZF1 (basic leucine zipper nuclear factor 1)
- PHLDA1 (pleckstrin homology like domain family A member 1)
- GM2A (ganglioside GM2 activator)
- SOD2 (superoxide dismutase 2)
- MT2A (metallothionein 2A)
- PGK1 (phosphoglycerate kinase 1)
- LAMB3 (laminin subunit beta 3)
- CANX (calnexin)
- ZC3H11A (zinc finger CCCH-type containing 11A)
- NPC1 (NPC intracellular cholesterol transporter 1)
- NABP1 (nucleic acid binding protein 1)
- ITGA2 (integrin subunit alpha 2)
- ELL2 (elongation factor for RNA polymerase II 2)
- TOP1 (DNA topoisomerase I)
- BTG1 (BTG anti-proliferation factor 1)
- CES1 (carboxylesterase 1)
- H1-0 (H1.0 linker histone)
- HDLBP (high density lipoprotein binding protein)
- ABLIM1 (actin binding LIM protein 1)
- EIF1 (eukaryotic translation initiation factor 1)
- AHNAK (AHNAK nucleoprotein)
- BMAL2 (basic helix-loop-helix ARNT like 2)
- RUNX1 (RUNX family transcription factor 1)
- MARF1 (meiosis regulator and mRNA stability factor 1)
- ARL6IP1 (ARL6 interacting reticulophagy regulator 1)
- NGLY1 (N-glycanase 1)
- RBPJ (recombination signal binding protein for immunoglobulin kappa J region)
- CD55 (CD55 molecule (Cromer blood group))
- RICTOR (RPTOR independent companion of MTOR complex 2)
- PJA2 (praja ring finger ubiquitin ligase 2)
- STC1 (stanniocalcin 1)
- TPTEP2-CSNK1E (TPTEP2-CSNK1E readthrough)
- ANKLE2 (ankyrin repeat and LEM domain containing 2)
- SLC25A37 (solute carrier family 25 member 37)
- BRWD3 (bromodomain and WD repeat domain containing 3)
- UBE2D3 (ubiquitin conjugating enzyme E2 D3)
- STAT1 (signal transducer and activator of transcription 1)
- WDR45B (WD repeat domain 45B)
- ARHGAP5 (Rho GTPase activating protein 5)
- RAD21 (RAD21 cohesin complex component)
- IER3 (immediate early response 3)
- SLTM (SAFB like transcription modulator)
- RPL4 (ribosomal protein L4)
- MT1X (metallothionein 1X)
- RPLP0 (ribosomal protein lateral stalk subunit P0)
- ANKRD10 (ankyrin repeat domain 10)
- RPS24 (ribosomal protein S24)
- CDCP1 (CUB domain containing protein 1)
- TBC1D22A (TBC1 domain family member 22A)
- SEPTIN10 (septin 10)
- HBP1 (HMG-box transcription factor 1)
- RNF169 (ring finger protein 169)
- SLC5A3 (solute carrier family 5 member 3)
- HLA-B (major histocompatibility complex, class I, B)
- METTL9 (methyltransferase 9, His-X-His N1(pi)-histidine)
- PNRC1 (proline rich nuclear receptor coactivator 1)
- ARF1 (ARF GTPase 1)
- PPFIA1 (PPFI scaffold protein A1)
- FAM110C (family with sequence similarity 110 member C)
- GPATCH2L (G-patch domain containing 2 like)
- TMEM165 (transmembrane protein 165)
- UBC (ubiquitin C)
- ATG7 (autophagy related 7)
- SENP5 (SUMO specific peptidase 5)
- ARFGEF2 (ARF guanine nucleotide exchange factor 2)
- ECD (ecdysoneless cell cycle regulator)
- CCNI (cyclin I)
- MYL12A (myosin light chain 12A)
- USP34 (ubiquitin specific peptidase 34)
- NDFIP1 (Nedd4 family interacting protein 1)
- KMT2A (lysine methyltransferase 2A)
- FRY (FRY microtubule binding protein)
- KANSL1 (KAT8 regulatory NSL complex subunit 1)
- ITFG1 (integrin alpha FG-GAP repeat containing 1)
- OGA (O-GlcNAcase)
- ARL5B (ARF like GTPase 5B)
- RASA2 (RAS p21 protein activator 2)
- CSNK1E (casein kinase 1 epsilon)
- PLEC (plectin)
- COXFA4L3 (cytochrome c oxidase associated subunit FA4L3)
- KDM3A (lysine demethylase 3A)
- PPP1R15B (protein phosphatase 1 regulatory subunit 15B)
- SDC4 (syndecan 4)
- EMP2 (epithelial membrane protein 2)
- TRIM56 (tripartite motif containing 56)
- TGIF1 (TGFB induced factor homeobox 1)
